Screen: Increased drug resistance in FL5.12, silvestrol 10.0 nM
Species: Mus musculus
Database: BioGRID ORCS
Description: Authors screened for genes whose KO confers resistance to silvestrol
Cells: FL5.12 (pro-B-lymphocyte)
Setup: Drug Exposure, silvestrol 10.0 nM
Phenotype: response to chemicals
Library: mouse CRISPRn library (Yusa, 2013) (CRISPRn, knockout, Cas9)
Format: Pool, positive selection
Genes scored: 15829
Analysis: DESeq
Hit criterion: Score.2 (p-Value) < 0.05
Study: Sanghvi VR (2021), PMID 33562682

Hits (17):
- Keap1 (kelch-like ECH-associated protein 1): Log2FC 10.9
- Cul3 (cullin 3): Log2FC 8.94
- Slc22a23 (solute carrier family 22, member 23): Log2FC 5.58
- Cand1 (cullin associated and neddylation disassociated 1): Log2FC 5.43
- Actr2 (actin related protein 2): Log2FC 5.39
- Tmem63b (transmembrane protein 63b): Log2FC 5.15
- Eif4a2 (eukaryotic translation initiation factor 4A2): Log2FC 4.89
- Actr3 (ARP3 actin-related protein 3): Log2FC 4.58
- Nckap1l (NCK associated protein 1 like): Log2FC 3.94
- Atxn2l (ataxin 2-like): Log2FC 3.32
- AY358078 (cDNA sequence AY358078): Log2FC 2.7
- Serpinb9 (serine (or cysteine) peptidase inhibitor, clade B, member 9): Log2FC 2.48
- Papola (poly (A) polymerase alpha): Log2FC 2.28
- Trp53 (transformation related protein 53): Log2FC 2.27
- Cd53 (CD53 antigen): Log2FC 2.22
- Lztr1 (leucine-zipper-like transcriptional regulator, 1): Log2FC 2.19
- Map3k2 (mitogen-activated protein kinase kinase kinase 2): Log2FC 1.78
